Organism: Homo sapiens
Source: Harmonizome dataset Carcinogenome Chemical Perturbation Carcinogenicity Signatures
Set type: small molecule perturbation
Association: gene-small molecule perturbation associations by differential expression of gene following small molecule perturbation
Measurement: gene expression by L1000 assay

Increased expression (15):
ABCC5 AXIN1 ELAC2 MYLK CHST11 KCTD5 TACC1 PDIA5 ACTA2 IGHMBP2 FPGS FIP1L1 POLG2 IQGAP2 ERP29

Decreased expression (16):
S100A8, TXNDC9, VDAC1, NPDC1, PSMD10, KCTD2, NUP85, G3BP1, SLC25A46, ALDH7A1, HEATR1, SUMO4, SLCO4A1, GPRC5C, ZCCHC10, FANCF

Gene set: CRCGN015_MCF10A_48H:D13
1,1,1-trichloroethane, technical grade 98.44 um perturbation at 48 h in MCF10A (Carcinogenome)
